Organism: Homo sapiens
Source: Enrichr library LINCS L1000 Chem Pert
Set type: genes differentially expressed after treatment with a drug or compound
Resource: https://clue.io/

Up-regulated or higher (140):
TSC22D1, ACTA2, CIRBP, TPM1, HTATIP2, VAT1, TPP1, SORBS2, EFEMP1, SERPINE1, ALDH3B1, ME3, SYNPO, IDS, MYOF, ATP9A, PRKACB, F2RL1, SMAD3, EPAS1, CAMLG, KCNN4, MNT, IRS2, RND3,
LTBP3, C1RL, ABCA1, ANXA4, ITPR3, PGLS, ID4, LAMB3, TGM2, NT5E, MTMR11, ITGA3, SNHG32, YPEL5, IMPDH2, NDRG1, SERPINB1, MAOA, WDR45, SOX4, PAPSS2, EGFR, COL8A2, MXI1, C1R,
EFNA1, HEBP1, OGT, GPRC5A, LAMC2, TP53, HLA-E, MX1, SCG5, AGR2, OSBPL1A, IGF1R, BEX1, NNMT, VDAC1, DKK3, AMIGO2, CEACAM6, LGALS8, WDR13, SERPINE2, MAN1C1, PDGFD, SLC1A1, EFEMP2,
MYLK, CAV1, SH3BGRL, IGFBP7, GSDME, PAM, ADIRF, CD44, CA12, PNRC1, CAMK2N1, RPL31, BEX3, PLAU, RELB, NOP53, LGALS3BP, SLC25A6, TRAPPC6A, MT1M, VPS13C, MGLL, SYBU, PLCB3, FOSB,
ZBTB20, RGS10, ZNF277, LTBP2, RBM34, MAFF, SSPN, LTA4H, H2AC6, GPR137B, RBKS, TM4SF1, DUSP4, SERPINB6, CHI3L1, TFPI, STEAP3, RPS6KA2, CAV2, RPL28, TFPI2, PLPP3, AHNAK2, IFITM1, EMP1,
MET, ETHE1, IGBP1, HBP1, OPTN, AREG, SOD2, KLF6, MFGE8, GRN, CCNG2, PRAF2, ABCC3, KRT7, HOPX

Down-regulated or lower (135):
OIP5 EXO1 GINS3 MCM10 MIS18A RFC3 PRIM1 E2F8 PBK ESR1 RFC4 NEK2 CKS1B DHCR24 MCM5 POLA2 RRM2 ASPM IARS2 RAD51C GINS1 CCND3 PSPH OAT TIMELESS
KIF14 NCAPD3 DHCR7 CSTA KIF20A BUB1 DHRS2 DCXR SKP2 RFC2 RFC5 NCAPG2 NUP107 DBF4 PRPF4 RPA3 ORC6 ADI1 PLAC8 GINS2 SCGB1D2 STRA13 NCAPH CCNB1 NQO1
DHFR GTSE1 CDC7 NUDT1 CENPN RAD51 TACC3 AURKB SLC15A2 AUNIP ATAD2 DTL CCNB2 TRIP13 POLR3K MCM4 LSM3 BIRC5 SMC2 NDUFC1 CENPA AURKA SNRNP25 UBE2C CDC25A
TIAM1 FOXM1 HAT1 SDF2L1 FANCI NIBAN1 BRCA1 MYBL2 E2F2 VRK1 HMGB2 PYCR1 ZWINT PRAME H2AZ1 LMNB1 FEN1 ARG2 ASF1B CDC42 TMPO RMI1 NCAPG MCAM KIF18B
CENPU LMO4 CDC6 CDK1 SHCBP1 PHGDH CCNF ADRB2 CEP55 MAD2L1 NUSAP1 DSCC1 ITGA4 UBE2S MYCBP CCNA2 YKT6 TUBG1 NDC80 EXOSC9 H2AX TPX2 DLGAP5 ICMT TYMS
LSM5 RAD54B RAB5IF LTF TK1 EIF4EBP1 RNASEH2A RACGAP1 CDC45 CDKN3

Gene set: LJP006 A549 24H-WYE-125132-0.37
